Organism: Homo sapiens
Source: CM4AI KOLF21J CRISPRi Gene Perturbation Atlas, Harmonizome

Up-regulated genes (233):
AASDHPPT, ABCA4, ABCB11, AOC2, AP5M1, APBB1IP, APLF, APOA2, AQP1, ARHGAP36, ARL6IP4, ASB17, ASIC4, ATF7IP, ATP1A4, AXDND1, B3GNT2, B4GALNT1, B4GALNT2, BSPH1, BTNL3, C19orf81, C1QTNF9, C20orf144, C8orf76,
CALHM1, CASP4, CAVIN2, CCDC9B, CCSAP, CD226, CD34, CD69, CFAP107, CFAP68, CHAT, CHMP7, CHRND, CLDN5, CLEC6A, CLMN, COX11, CPB2, CREG1, CRLF3, CRYGN, CSNK2A2IP, CYP2D6, CYP3A4, CYP4B1,
CYRIB, CYSLTR1, DBI, DDIT3, DDIT4L, DDN, DMBX1, DNASE1L3, DOK2, DPEP2, DUOX2, DUSP29, EGFLAM, EGR2, ELAVL1, ELAVL4, EPX, ESAM, ESPNL, F13A1, FADS6, FAM153A, FAM180A, FAM86B2, FBXO47,
FOXI2, FOXL2NB, FRA10AC1, FUT5, GABRD, GAD2, GDF9, GJA10, GK3, GNLY, GPBAR1, GPR132, GPR52, GPR85, GPT, GPX1, GSDME, GSPT2, GTF2E2, H2AJ, H2AX, H2BK1, H3-7, HBA1, HERC1,
HES3, HLA-E, HPCAL4, HSD3B2, HTATSF1, HTR3C, ICA1, IFNL4, IL17B, IL21R, IL31RA, INSYN1, INTS11, IRS2, IZUMO3, KCNA2, KCNE2, KCNF1, KCTD3, KIAA1614, KL, KLHL6, KLK2, LAMB3, LAMP3,
LEP, LEUTX, LGALS4, LIX1, LOC124900192, LY6G6C, LY6S, LY96, MAEL, MAN1B1, MARCHF10, MB, MEX3D, MICOS10-NBL1, MINAR1, MLN, MOV10L1, MPIG6B, MS4A13, MS4A4A, MYEOV, MYF6, MYL4, NKX3-1, NNT,
NOL4L, NSD1, NUP37, NXPE2, OR2L2, OR52H1, OR52N2, OR5A2, OR9A2, OTX1, OXER1, PADI6, PAPOLB, PAQR3, PCDHA2, PDILT, PEA15, PGAP6, PGRMC1, PLA2G4E, PLAAT4, PNLIPRP1, PNMA5, POU2AF1, PRB4,
PRND, PRSS55, PSORS1C2, PTPN20, R3HDML, RAB13, RBM8A, RDH8, RGCC, RGS8, RHOXF2B, RIIAD1, RTL10, SAT1, SCD, SCGN, SCN8A, SCNN1B, SELENOT, SERPINB5, SERPINB8, SIGLEC15, SLC24A5, SLC26A9, SLC36A3,
SLC5A1, SMIM23, SMIM31, SMIM35, SMIM43, SMPD1, SPDYE6, SPEF1, SPTBN5, SSX2IP, SVOP, SYNGR2, TAS2R46, TC2N, TEX13C, THBS1, TICAM1, TIMM23, TMEM176A, TMEM212, TNFRSF6B, TPH1, TRH, TUBA3E, TUBB1,
TVP23B, UGT1A10, UNC5A, VCX3A, VSIR, VXN, ZNF726, ZSCAN4

Silenced gene: SLC4A11
